Gene set: AA-15-HO31_1uM
Species: Homo sapiens
Database: Harmonizome dataset NIBR DRUG-seq U2OS MoA Box Gene Expression Profiles
Description: Dose=1uM, Batimastat, Angiogenesis Inhibitors;Matrix Metalloproteinase Inhibitors targeting FCER2, MMP14, MMP16, MMP11, FCER1A, MS4A2, MMP15, MMP17, MMP19, MMP23A, MMP20, MS4A7, MMP27, MMP28, MMP21 (Novartis, 5362422)
Link: https://pubchem.ncbi.nlm.nih.gov/compound/5362422
Set type: drug perturbation
Association: gene-drug perturbation associations by differential expression of gene following drug perturbation
Measurement: gene expression by RNA-seq

Increased expression (36):
MYL2 PHPT1 RPS19 RPL13A RHOG CRYAB RPLP1 RPS10 RPL37 TMEM160 RPL35 GUK1 RPS27 RPL35A SERF2 RPL18 NDUFA3 PFDN5 RPL18A COX6A1 UQCC2 FAU RPS15 MZT2B RPL36
HHATL C19orf33 NDUFB9 BLVRB ATP6V0B COX8A NNMT PSMB6 COX6B1 SELENOM CCNI

Decreased expression (5):
PGK1, CPA4, HSPA5, COTL1, NDN
